# GSE150679 CdCl2 M 42D Mm BulkRNAseq Liver

Organism: Homo sapiens
Source: Enrichr library Diabetes Perturbations GEO 2022
Set type: genes differentially expressed in disease samples or models against controls
Resource: https://appyters.maayanlab.cloud/#/Gene_Expression_T2D_Signatures

Up-regulated or higher (164):
EOMES, USH1G, CCSER1, RAET1E, SLC28A2, ZBTB2, CCDC8, TNFAIP6, GPRASP2, PCDHGC3, HSPA1A, DENND2C, SAPCD1, CHRDL1, BNC2, CXCL13, KCNMB1, HSPA1B, KIF15, SLC34A2, NHLH2, AHCY, TBC1D2, CAPN5, LAMC2,
HEY2, TTLL8, C2CD4D, APLP1, SERPINE2, ESM1, S1PR4, TOMT, SPHK1, ARL6, JDP2, GNRHR, ADAMDEC1, DCDC2C, TLR8, TBX21, LRP11, CD28, SDR16C5, DRD1, NRTN, KBTBD6, PCDHB8, KCNK10, CYP17A1,
UNC5CL, FCRL5, GP5, CNGA3, SLFN5, DYNLRB2, BMP7, GALNT14, SLC26A8, THAP8, UBD, ADM, SYP, ARHGAP11A, VWA5B2, APOL6, BAG3, CDKN1A, FER1L5, SLC7A6, SLC2A4, SLC7A4, DUSP18, TMEM71, IFT57,
FXYD7, KLHDC8A, NAT14, CXCL14, CRELD2, IGSF10, SLC15A2, SCGB1C1, MAP3K9, SLC10A6, MYOM3, FIBIN, LRCH4, SLC13A2, LRRC71, LSM7, IL18R1, SH3RF3, TTLL3, RSPH9, WIF1, BATF2, GRM5, SULT1E1, FAM161B,
PANX2, SLC15A1, RIC3, UGT1A5, PTPRT, KIFC1, STRC, CAPN3, CCDC171, GLI1, OMG, TENM4, HSPH1, AARD, JAZF1, MYRIP, HOXA4, ANO2, TNIP3, CHST7, MROH6, TRIM59, SLC24A4, STK36, DNAJA4,
SHISA8, DDI2, TTBK1, UPK1A, CPT1C, ANO5, MSANTD1, GDPD1, THNSL1, PRDM16, RAC3, RUFY4, HSPA8, SPAG4, UBE2U, RASL11A, SH2D5, CRY1, KLHL10, MNS1, GGN, GJC2, CHRDL2, ADNP, TAS1R3,
SRL, P4HA1, HES7, TMEM100, MEIOC, PLOD2, NFE2L3, FBXL22, SLC24A3, ALAS2, TMEM26, GNRH1, ONECUT3, LYPD5

Study: GSE150679
